Organism: Homo sapiens
Source: Harmonizome dataset LINCS L1000 CMAP Signatures of Differentially Expressed Genes for Small Molecules
Set type: small molecule perturbation
Association: gene-small molecule associations by differential expression of gene following small molecule perturbation
Measurement: gene expression by L1000 assay

Increased expression (64):
1060P11.3 AQP1 BAG3 CA2 CASP10 CD40 CD52 CD93 CDC42EP3 CDK14 CHI3L1 COXFA4L2 CRYBG1 DEPP1 DIPK1A DNAJB1 EPAS1 FABP6 FGFR2 FGL2 FHL1 HBB HLA-DQA1 HLA-DQB1 HSPA1A
HSPA6 IGHM IPO13 ITGA3 ITGA5 ITM2C JCHAIN KCTD5 KIAA0930 MMP2 MNDA MT1F NCAPD2 NRGN NT5E PADI2 PECAM1 PLVAP PLXNB2 PPOX PROM1 PRUNE2 RAB27A RNASE6 RTN1
S100A8 SH3BP5 SHB SIRPA SLC1A1 ST18 STC1 SYT1 TMEM158 TMEM176B TMSB15A TRIB2 TRIB3 VTCN1

Decreased expression (26):
- TFRC (transferrin receptor)
- LUM (lumican)
- GNAS (GNAS complex locus)
- SLC1A4 (solute carrier family 1 member 4)
- PEBP1 (phosphatidylethanolamine binding protein 1)
- MIR22HG (MIR22 host gene)
- ACTA2 (actin alpha 2, smooth muscle)
- IER3 (immediate early response 3)
- RABGAP1 (RAB GTPase activating protein 1)
- SFN (stratifin)
- SORD (sorbitol dehydrogenase)
- NFKBIA (NFKB inhibitor alpha)
- TESC (tescalcin)
- TSPAN3 (tetraspanin 3)
- THBS1 (thrombospondin 1)
- F3 (coagulation factor III, tissue factor)
- HEXIM1 (HEXIM P-TEFb complex subunit 1)
- LAPTM4B (lysosomal protein transmembrane 4 beta)
- ALDOA (aldolase, fructose-bisphosphate A)
- ID1 (inhibitor of DNA binding 1)
- FLRT2 (fibronectin leucine rich transmembrane protein 2)
- DKK1 (dickkopf Wnt signaling pathway inhibitor 1)
- ID2 (inhibitor of DNA binding 2)
- PIK3C2B (phosphatidylinositol-4-phosphate 3-kinase catalytic subunit type 2 beta)
- TUBB (tubulin beta class I)
- MARCKSL1 (MARCKS like 1)

Set: BRD-K68548958_-666_HEPG2_6.0_h_20.0_um
